Gene set: chlorpromazine-6936
Species: Homo sapiens
Database: Harmonizome dataset CMAP Signatures of Differentially Expressed Genes for Small Molecules
Set type: small molecule perturbation
Association: gene-small molecule associations by differential expression of gene following small molecule perturbation
Measurement: gene expression by microarray

Increased expression (100):
TACC1, RNF19A, OGA, CDKN1C, AQP3, ABCD1, DFFB, SPTBN1, THOC5, ARHGDIG, GLI3, MDM2, ACSF2, ASPSCR1, KDM4B, CEACAM6, ORAI2, COPA, BBS9, ARAP1, FGFR4, BLVRA, IKBKE, CTBS, PEX10,
AUTS2, ACTL8, BTD, ZNF419, ENTPD1, VPS9D1, GABPA, NDRG2, SUMO1, ABCF2, DNAJB4, URI1, SIX2, GGA2, CRYGC, ALOX12P2, ABCG1, HAUS5, PTBP3, MAN1A1, ALDH3B1, LINC01587, COL5A2, CSPP1, ZHX3,
HABP4, RPS3A, ARHGEF4, TLE4, UBE3A, NOS1AP, RNF19B, CTDP1, ZC3H7B, SERPINA1, ATN1, SLCO4C1, WDR62, AKR1C1, ABI2, EDNRA, TMEM63A, ARK2N, PCDHB3, INPP5J, HPGD, RGS10, CCDC92, NDE1, SUV39H2,
EHD2, SERPINA5, GSPT2, YLPM1, TAB1, AP2A2, GTF2F1, VAMP1, SRC, LY6G6C, CRYBG3, RUNX1, FECH, GPM6A, INSR, ZNF141, CNGB3, BAZ1B, ZBTB39, CPE, PVR, CIDEC, USP5, ZNF586, CLSTN3

Decreased expression (98):
TRIM52, GUCY1B2, AKIP1, GTF2A1, DNAL4, RNF216, CAPN5, STK25, RAB8B, PODXL, NES, PCYT2, TUBA3D, ZNF219, PROCR, SYBU, BBOF1, ANKEF1, PODXL2, PECR, LY6D, NDRG4, LYRM9, FANCE, CAMKMT,
GMIP, RWDD2A, MAP1S, CLN6, CCZ1B, TNS2, ZFHX3, MED24, MTRF1, EXOC5, CIRSR, RANBP17, FURIN, CDK5RAP2, EDC3, RUFY2, PDP1, DNAJC3, EYA2, MBIP, PALS2, TTC4, KIAA0894, FLVCR2, RAPGEFL1,
GPR19, PRODH, TBC1D17, ZBTB22, CRELD1, RNF146, BBS10, METTL4, TIMM50, AEN, CGREF1, CWF19L1, MAN2C1, IRAK4, KCNF1, PIM2, ARL15, PHLPP1, H3C2, ATF3, ABCA5, SEMA4A, DYNC2H1, INSIG2, PIK3R2,
CDC37L1, COCH, POLH, VPS39, PIGL, OTUD3, KLF3, VGF, IFT81, TCTN2, ZKSCAN3, TUBA3C, BPGM, PGPEP1, OPA3, TRAF6, UTP20, RBM41, MUL1, GDAP2, BCOR, HMOX1, FANCC
